Experiment: ZBTB20 DEFICIENCY MOUSE GSE19513 CREEDSID GENE 544 DOWN
Species: Mus musculus (genes given as human orthologs)
Database: ChEA3 benchmark signatures
Content: genes that go down after a single transcription factor is knocked out, knocked down or overexpressed (GEO study)

Genes (299):
AHSG AKR1A1 ALB ALDOA ALDOB AP2M1 APOA1 APOA2 APOC1 APOE ARL3 ARPC3 ATP1B3 ATP5F1D ATP5F1E ATP5MC3 ATP5MK ATP5PB ATP5PD ATP5PF ATP6V0C ATP6V1D ATP6V1F BEX1 BEX2
BEX3 BEX4 BHMT BLOC1S1 BLOC1S2 BOD1 BRI3 BRK1 BSG C1QBP CADM4 CALB2 CALM3 CALY CAMK2N2 CCK CD81 CELF4 CFL1 CHCHD1 CHCHD2 CISD1 CKB CMIP COA3
COPS9 COX14 COX19 COX4I1 COX5A COX5B COX6A1 COX6B1 COX6C COX7A2 COX7A2L COX7C COX8A COXFA4 CRYM CST3 CYP2E1 DAD1 DBI DCTN3 DDIT4 DLX1 DYNLL1 DYNLL2 DYNLRB1
EEF1E1 EID2 EIF3F EIF3K EIF4A1 EIF5A ELAVL3 ELP5 EMC2 ERH FABP1 FABP5 FAU FGG FLNB FTH1 FXYD6 GABARAP GAP43 GAS5 GC GLRX5 GLUL GNAI2 GNG3
GPX1 GSK3A GSTM5 GSTP1 H2AZ1 HIGD2A HMGN3 HPCA HPX HSBP1 HSPE1 HYCC1 IL5 ISL1 ITM2B ITM2C JPT1 KCTD13 KLHL13 LAMTOR3 LAPTM4A LDHA LPL LXN LY6H
LYRM4 MAP1LC3A MDH2 MEG3 MIEN1 MIF MPC1 MRPS18C NACA NALF1 NAP1L5 NAXD NDN NDUFA1 NDUFA12 NDUFA2 NDUFA3 NDUFA6 NDUFA7 NDUFA8 NDUFB11 NDUFB3 NDUFC1 NDUFC2 NDUFS3
NDUFV2 NDUFV3 NEDD8 NEUROD1 NFU1 NME2 NNAT OAZ1 PABPN1 PAFAH1B3 PAIP2 PCP4 PDAP1 PDCD5 PDCD6 PDXP PEBP1 PFDN6 PFN1 PGAM1 PGK1 PIN1 PLPP3 POLR2K PPIB
PRDX1 PRDX5 PSMA2 PSMA3 PSMA4 PSMA5 PSMB4 PSMB5 PSMB6 PSME1 PTMA RAB3A RAC3 RANBP1 RBP4 RESP18 RHEB RNF182 ROMO1 RPL11 RPL12 RPL13 RPL13A RPL15 RPL17
RPL18 RPL18A RPL19 RPL21 RPL22 RPL22L1 RPL23A RPL24 RPL26 RPL27 RPL28 RPL32 RPL34 RPL35 RPL35A RPL36 RPL36A RPL36AL RPL37A RPL38 RPL41 RPL6 RPL9 RPLP1 RPLP2
RPS10 RPS14 RPS15 RPS17 RPS19 RPS19BP1 RPS20 RPS21 RPS23 RPS25 RPS26 RPS29 RPS3 RPS5 RPS7 RPS9 RTN1 SAR1B SCG2 SCG5 SELENOK SELENOP SELENOW SEM1 SERPINE2
SF3B6 SH3BGRL3 SLC24A3 SLC25A5 SMDT1 SNCA SNHG11 SNRNP27 SNRPA SNX3 SOX2 SPAG7 SPARC SPCS1 SRP19 SRP9 STMN3 STMN4 TBCA TBCB TCEAL8 TCEAL9 TECR TIMM13 TMA7
TMEM130 TMEM256 TMEM259 TMEM50A TMSB10 TRAPPC3 TRAPPC6B TSLIG3B TSPAN13 TSPAN7 TUBB4A UBE2E1 UBE2S UCHL1 UQCRB UQCRH VDAC1 VDAC2 VPS28 VSNL1 VSTM2L YWHAH ZCCHC12 ZIC1
